Set: LJP006 HME1 3H-AS-605240-0.12
Species: Homo sapiens
Database: Enrichr library LINCS L1000 Chem Pert
Set type: genes differentially expressed after treatment with a drug or compound
Resource: https://clue.io/

Up-regulated or higher (22):
- ALDH4A1 (aldehyde dehydrogenase 4 family member A1)
- BEX3 (brain expressed X-linked 3)
- CADM1 (cell adhesion molecule 1)
- CLU (clusterin)
- DEGS1 (delta 4-desaturase, sphingolipid 1)
- DEPP1 (DEPP autophagy regulator 1)
- EFNA1 (ephrin A1)
- GADD45B (growth arrest and DNA damage inducible beta)
- HLA-DRA (major histocompatibility complex, class II, DR alpha)
- HMG20B (high mobility group 20B)
- IRS2 (insulin receptor substrate 2)
- KRT15 (keratin 15)
- MAFB (MAF bZIP transcription factor B)
- NNMT (nicotinamide N-methyltransferase)
- NRN1 (neuritin 1)
- PCNA (proliferating cell nuclear antigen)
- PECR (peroxisomal trans-2-enoyl-CoA reductase)
- SCGB2A2 (secretoglobin family 2A member 2)
- SLC1A1 (solute carrier family 1 member 1)
- TFAP2B (transcription factor AP-2 beta)
- TLE1 (TLE family member 1, transcriptional corepressor)
- TSC22D3 (TSC22 domain family member 3)

Down-regulated or lower (61):
- ALCAM (activated leukocyte cell adhesion molecule)
- AREG (amphiregulin)
- CBLB (Cbl proto-oncogene B)
- CCL20 (C-C motif chemokine ligand 20)
- CD200 (CD200 molecule)
- CHIC2 (cysteine rich hydrophobic domain 2)
- CHST15 (carbohydrate sulfotransferase 15)
- CKLF (chemokine like factor)
- CST7 (cystatin F)
- DDX21 (DExD-box helicase 21)
- DMTF1 (cyclin D binding myb like transcription factor 1)
- DUSP4 (dual specificity phosphatase 4)
- DUSP6 (dual specificity phosphatase 6)
- EDNRA (endothelin receptor type A)
- EGR1 (early growth response 1)
- EGR3 (early growth response 3)
- FAS (Fas cell surface death receptor)
- FGFR1 (fibroblast growth factor receptor 1)
- G0S2 (G0/G1 switch 2)
- GALC (galactosylceramidase)
- GALNT3 (polypeptide N-acetylgalactosaminyltransferase 3)
- GLS (glutaminase)
- GPX2 (glutathione peroxidase 2)
- GSN (gelsolin)
- H2BC5 (H2B clustered histone 5)
- H4C3 (H4 clustered histone 3)
- HBEGF (heparin binding EGF like growth factor)
- HES1 (hes family bHLH transcription factor 1)
- HGF (hepatocyte growth factor)
- HPGD (15-hydroxyprostaglandin dehydrogenase)
- IFITM1 (interferon induced transmembrane protein 1)
- IL1B (interleukin 1 beta)
- INHBA (inhibin subunit beta A)
- JAG1 (jagged canonical Notch ligand 1)
- KLF10 (KLF transcription factor 10)
- KRT18 (keratin 18)
- LAMC2 (laminin subunit gamma 2)
- LGALS3BP (galectin 3 binding protein)
- LIF (LIF interleukin 6 family cytokine)
- MICAL2 (microtubule associated monooxygenase, calponin and LIM domain containing 2)
- MMP1 (matrix metallopeptidase 1)
- MMP9 (matrix metallopeptidase 9)
- NR4A2 (nuclear receptor subfamily 4 group A member 2)
- NT5E (5'-nucleotidase ecto)
- PCP4 (Purkinje cell protein 4)
- PDGFRA (platelet derived growth factor receptor alpha)
- PHLDA1 (pleckstrin homology like domain family A member 1)
- PHLDA2 (pleckstrin homology like domain family A member 2)
- PLAT (plasminogen activator, tissue type)
- POSTN (periostin)
- PRSS3 (serine protease 3)
- PTGS2 (prostaglandin-endoperoxide synthase 2)
- SERPINA1 (serpin family A member 1)
- SERPINB1 (serpin family B member 1)
- SLC20A1 (solute carrier family 20 member 1)
- SPRY2 (sprouty RTK signaling antagonist 2)
- SPRY4 (sprouty RTK signaling antagonist 4)
- ST3GAL5 (ST3 beta-galactoside alpha-2,3-sialyltransferase 5)
- TIMP1 (TIMP metallopeptidase inhibitor 1)
- TRAPPC10 (trafficking protein particle complex subunit 10)
- UGDH (UDP-glucose 6-dehydrogenase)
